Organism: Homo sapiens
Source: Harmonizome dataset LINCS L1000 CMAP Signatures of Differentially Expressed Genes for Small Molecules
Set type: small molecule perturbation
Association: gene-small molecule associations by differential expression of gene following small molecule perturbation
Measurement: gene expression by L1000 assay

Increased expression (41):
HMGCS1, IFT57, IFI6, LACTB2, FOXO4, MAGEB2, CCNE1, PRKACB, CDKN1C, C1QTNF3, NOSIP, TBPL1, TUBA1A, VWA5A, INSIG1, CGRRF1, BBX, MLF1, 1060P11.3, RAD9A, NEU1, SRGN, ALDOC, CPS1, THBS2,
LPIN1, PNMA2, IL17RB, BBLN, BNIP3L, HSPA1A, DNAJC6, FAM117A, CD47, TFPI, PRKCA, IDI1, PLA2G15, MAPRE2, PRSS2, VCAM1

Decreased expression (14):
- ARID1A (AT-rich interaction domain 1A)
- AUTS2 (activator of transcription and developmental regulator AUTS2)
- C6orf62 (chromosome 6 open reading frame 62)
- CCL19 (C-C motif chemokine ligand 19)
- CCND1 (cyclin D1)
- GABPB1 (GA binding protein transcription factor subunit beta 1)
- IRS1 (insulin receptor substrate 1)
- KRT14 (keratin 14)
- MECOM (MDS1 and EVI1 complex locus)
- MREG (melanoregulin)
- POGK (pogo transposable element derived with KRAB domain)
- SFRP1 (secreted frizzled related protein 1)
- TNS3 (tensin 3)
- ZFP36L2 (ZFP36 like 2 zinc finger CCCH-type)

Gene set: BRD-K22503835_-666_MCF7_6.0_h_10.0_um
